# LJP006 HA1E 24H-PHA-793887-0.12

Organism: Homo sapiens
Source: Enrichr library LINCS L1000 Chem Pert
Set type: genes differentially expressed after treatment with a drug or compound
Resource: https://clue.io/

Up-regulated or higher (63):
ADM, AKAP12, AZGP1, CBR3, CD55, CEACAM1, CHN2, COL3A1, CPE, DDX3Y, DEPP1, DUSP1, EDN1, ELOVL4, EPCAM, FAR2, FZD10, GPRC5A, H1-2, H2AC6, H2AC8, H2BC12, H2BC12L, H2BC21, H2BC5,
H2BC6, H2BC7, H2BC8, H3C10, H4C8, HPGD, KLHL21, LGALS3, LPL, MAOB, MARCHF6, MCAM, MTCL1, PDZD2, PEG10, PHKA1, PIEZO1, POSTN, PTN, RNASE4, RPS6KA5, SCGB1D2, SERPINA3, SH3BP4, SLC25A4,
SORT1, SYBU, TENT5A, TIAM1, TM4SF1, TMC5, TMSB15A, TOX3, TPD52, TPM2, TRD, TSPAN13, XYLT1

Down-regulated or lower (49):
- SELENBP1 (selenium binding protein 1)
- ALCAM (activated leukocyte cell adhesion molecule)
- VAMP8 (vesicle associated membrane protein 8)
- GPR183 (G protein-coupled receptor 183)
- NDN (necdin, MAGE family member)
- PTP4A2 (protein tyrosine phosphatase 4A2)
- ENPP2 (ectonucleotide pyrophosphatase/phosphodiesterase 2)
- PLTP (phospholipid transfer protein)
- DLD (dihydrolipoamide dehydrogenase)
- PTGDS (prostaglandin D2 synthase)
- GRB14 (growth factor receptor bound protein 14)
- LAMB1 (laminin subunit beta 1)
- VCAN (versican)
- VCAM1 (vascular cell adhesion molecule 1)
- DLGAP5 (DLG associated protein 5)
- CXCL8 (C-X-C motif chemokine ligand 8)
- RGS4 (regulator of G protein signaling 4)
- RBM47 (RNA binding motif protein 47)
- PSPH (phosphoserine phosphatase)
- POU2AF1 (POU class 2 homeobox associating factor 1)
- GSTZ1 (glutathione S-transferase zeta 1)
- MOK (MOK protein kinase)
- KCNJ15 (potassium inwardly rectifying channel subfamily J member 15)
- CA12 (carbonic anhydrase 12)
- SERPINB3 (serpin family B member 3)
- EGR1 (early growth response 1)
- MCL1 (MCL1 apoptosis regulator, BCL2 family member)
- CFLAR (CASP8 and FADD like apoptosis regulator)
- NEFL (neurofilament light chain)
- PLAU (plasminogen activator, urokinase)
- TNFAIP2 (TNF alpha induced protein 2)
- COL6A2 (collagen type VI alpha 2 chain)
- SLIT2 (slit guidance ligand 2)
- CXCL1 (C-X-C motif chemokine ligand 1)
- CXCL5 (C-X-C motif chemokine ligand 5)
- TFPI2 (tissue factor pathway inhibitor 2)
- FXYD2 (FXYD domain containing ion transport regulator 2)
- VSNL1 (visinin like 1)
- INSIG1 (insulin induced gene 1)
- OLFML2B (olfactomedin like 2B)
- PLK1 (polo like kinase 1)
- HMGCS1 (3-hydroxy-3-methylglutaryl-CoA synthase 1)
- IGF1 (insulin like growth factor 1)
- TCN1 (transcobalamin 1)
- MAFB (MAF bZIP transcription factor B)
- C1RL (complement C1r subcomponent like)
- CCL2 (C-C motif chemokine ligand 2)
- NRP1 (neuropilin 1)
- COL6A1 (collagen type VI alpha 1 chain)
